TC-O 9311
Homo sapiens, Harmonizome dataset DeepCoverMOA Drug Mechanisms of Action

Link: https://pubchem.ncbi.nlm.nih.gov/compound/3376937
Set type: drug perturbation
Association: gene-small molecule associations by differential expression of gene following small molecule perturbation
Measurement: protein expression by mass spectrometry

High expression (100):
KMT2B, COBL, ARSB, CCDC57, GKAP1, ZNF749, CTU1, NPNT, CMC1, TIGD2, MRPL18, CAPZB, MCRIP2, KLHL13, ALPK3, IGFN1, PPIE, ARHGEF17, RLIM, AHI1, FOXC1, THEMIS2, CENPP, ZNF414, PALB2,
RBM42, ENO1, UBE3B, KLF13, ZNF721, MT1X, MTHFD2L, CCSER2, PIAS3, ICOSLG, MCTP2, DOLPP1, TTC7B, IFNGR1, ZEB1, CSNK1D, STARD13, ZFP1, MICAL2, COX6B1, RUNDC1, DOP1A, ZC3HAV1, CENPL, TRIM37,
H1-6, ZNF267, ZBTB38, HSH2D, ALG3, ELOC, PLPP6, TAB3, DTWD2, IRF2, TIMM10B, SLC39A8, GFER, PROS1, ZFAND3, SLC9D1, POLR3K, MAP3K20, GTPBP2, WHAMM, STK33, PLXNB1, SNRPF, MARVELD3, NUP58,
LRP11, TIMM23B, TATDN2, C19orf47, FBXL17, CYBA, SRF, SECISBP2, SPRED2, TFPI, CYTH3, BRWD1, YBX3, ZNF317, ZSCAN21, KBTBD11, CADPS2, CNOT8, LZTS1, KDM4D, ABAT, ARMCX5, EHF, CUL7, E2F8

Low expression (99):
NPHP3, PLEKHA3, BRF2, XBP1, PRKX, GGT7, KIRREL1, SEC14L1, TMEM41B, BDNF, ZBTB39, STRIP2, ARID3A, ARHGEF6, NKIRAS2, CHST12, BID, COX11, PTDSS1, SLC41A3, ZNF106, BMP4, ZNF564, CEP112, PCYT1B,
PLD6, NPEPL1, FDFT1, RGP1, CERS6, TOP1MT, TASP1, CCPG1, PLEKHB2, ZNF669, HMOX1, NFIL3, CORO2B, ZNF557, NUCB1, PTPRD, AGRN, RAB20, ABCD1, PPP2R3A, PRELID3B, CARD19, TEPSIN, MYL3, ZFP37,
TMEM183BP, NABP2, SYTL3, DBNL, ABHD4, ZNF264, TIMP3, PARL, DUSP5, ZCCHC10, SKIL, SLC38A2, NCOA6, TNFRSF10B, UBIAD1, REPIN1, FLNB, RPE, TRAF3IP2, ATN1, HCFC2, ARPIN, UBQLN2, RHOD, SH3BGRL2,
ERG28, C4orf33, METTL25, PACC1, CCNDBP1, TMEM160, OPTN, MAPK7, IFRD1, SERAC1, PHF21A, UBE2G1, CRIP1, LIMK2, UBTD1, ATP6V0D1, WDSUB1, CDC37L1, HTRA2, MED18, ANKRD39, PRMT2, CYB5B, PIP5K1A
